Organism: Homo sapiens
Source: Enrichr library LINCS L1000 Chem Pert
Set type: genes differentially expressed after treatment with a drug or compound
Resource: https://clue.io/

Up-regulated or higher (95):
ACTC1, ADA, ADCY9, ADIRF, AOPEP, ARID5B, ASS1, ATF3, ATP1B1, BAMBI, BLNK, CD58, CDH3, CDKN1A, CEACAM5, CEBPD, CFB, CHAC1, CRYAB, DDR1, DOK4, DSE, DUSP1, DUSP10, ENAH,
EPHX1, F11R, F13A1, FCGBP, FHL1, G0S2, GLUL, GNA15, GPR183, GREM1, GSN, H2AC6, H2BC5, H3C10, HBB, HMOX1, HPGD, HSPB8, IDS, IFITM1, IL32, INSR, ISG15, ITGAV, ITM2C,
KRAS, LCN2, LYN, MBNL2, MFAP3L, MFAP5, MMP9, MN1, NACC2, NNMT, ORM1, PALLD, PCSK6, PDIA5, PDZK1IP1, PFKFB3, PGGHG, PLXNB2, POLR1D, PPP1R3C, RASSF2, S100A8, S100A9, SAMSN1, SCNN1A,
SLC25A4, SLC2A3, SLC38A1, SLC67A1, SLC6A8, SOX4, SPON2, SRRM2, STAT3, STOM, TFRC, TNS1, TPST2, TSC22D3, TTC39A, TYROBP, WASHC4, XIST, YPEL5, ZBTB18

Down-regulated or lower (97):
TFPI2, RRM1, PRKDC, TYMS, GINS1, PRIM1, RRM2, AURKB, NEMP1, PCLAF, RFC2, DNAJC9, HOPX, ATAD2, MAFF, RPS4Y1, CSE1L, CCND1, HMGA1, KIF18B, CDC25A, RAD51AP1, FEN1, DCK, CDK1,
TOP2A, TM4SF1, TNFRSF21, HMGA2, RNASEH2A, HMGB2, NEIL3, MCM7, FANCL, FANCI, FOXM1, FOSL1, UNG, POLE2, H2AX, CCNE2, KDM5D, ZWINT, STEAP1, KIF15, SPRED2, HAT1, MGP, MYBL1, MCM4,
SLC20A1, WWTR1, MTHFD1, PNP, HJURP, GINS2, RAD51, MYC, CST6, MCM2, LIG1, CDC6, DSCC1, PCNA, GEMIN4, DUT, MCM10, ST3GAL5, S100B, MCM6, ORC6, FABP7, CDCA4, SUV39H1, NELL2,
DDX3Y, EZH2, DKK1, STX1A, DHFR, BRCA1, FABP5, ASF1B, ALDH1A3, HLA-DPA1, TRIP13, UBE2C, GNAS, CENPU, DTL, IGF2BP3, TLR4, MCM5, NOP56, RFC3, MCM3, MELK

Gene set: LJP006 HS578T 24H-PD-0325901-3.33
